# POLR2L

Organism: Homo sapiens
Source: Harmonizome dataset CM4AI KOLF21J CRISPRi Gene Perturbation Atlas
Set type: gene perturbation
Association: gene-gene perturbation associations by differential expression of gene A following perturbation of gene B
Measurement: gene expression by RNA-seq

polymerase (RNA) II (DNA directed) polypeptide L, 7.6kDa. This gene encodes a subunit of RNA polymerase II, the polymerase responsible for synthesizing messenger RNA in eukaryotes. The product of this gene contains four conserved cysteines characteristic of an atypical zinc-binding domain. Like its counterpart in yeast, this subunit may be shared by the other two DNA-directed RNA polymerases. [provided by RefSeq, Jul 2008] (NCBI Entrez Gene Database, 5441)

Increased expression (228):
RAB7B, ANXA8, LCAT, NRN1, NPIPB7, NANOS3, PRELP, MUC6, PCDHB6, RIMBP2, TNFSF14, CRISP3, FCGBP, GSTM5, ARPC1B, SERPINA11, VIT, SPDYE2, SRPX2, OR5P3, TMPRSS11F, COL20A1, SRMS, NYAP2, FAM167A,
TNRC6C, SCG2, SYCP3, PLCH2, ITIH6, MAGED1, S100A2, S100A1, LRRC66, HYPK, ADH6, OVCH1, REM2, ETV2, CHRNB4, SSTR3, TTLL2, ADAD2, ARSF, TRPV6, RAPSN, OR13C9, PTGER4, C1orf146, TDRD6,
GMFG, TNS4, LCN15, TNFSF9, MAGEB1, SPMIP11, PNMA8B, SQOR, NECTIN4, SELE, HAO2, UNC93A, C2orf72, CAPN3, PHF14, ANO3, LMNTD1, NSG2, GK3, SPMIP1, SPMIP10, IRF2-DT, CTXND1, C20orf204, MUCL3,
H2BW2, TENT5D, GARIN4, DEFB131B, KASH5, TMPRSS7, TMPRSS3, SLC11A2, MYOC, DERA, KLRF1, TBX6, SLAMF9, C10orf67, IDO2, FCER2, AXDND1, MEDAG, EXOC3L4, PP2D1, KLB, REP15, F5, KL, CSAG3,
LAMTOR1, IL16, GDF6, TIMD4, ARHGAP15, PTH, IRF5, CCDC154, TBC1D10C, OLFML1, GAR1, CD52, APOC2, CD244, TRIM55, FAM209A, DRD2, PCDHGA7, SLC7A9, KLF5, KLF1, TMEM132D, GAGE10, KCNA6, EFCAB9,
AQP9, AHR, ANKRD66, NOX1, MRPS18A, PCYT2, PCDHGA3, BCO1, RGS8, ZFHX4, GFY, LAMB3, EOMES, ADRA2B, ADRA2A, SLC17A6, SLC18A3, MB, CTRB1, CLEC4A, DMRT2, TEKT5, GRIN3B, ZCCHC12, C8orf89,
COL6A5, FBXL22, VSTM1, RBM22, NT5DC4, HTR1B, EVI2A, GOLGA8J, TMEM88, SMOX, MST1, TMEM86B, NUTM2A, FAM25G, ALOX5AP, CHRDL2, NPAS4, TGM3, CLCA1, AGBL4, C4BPA, TMPRSS12, ARGFX, SYTL5, CFAP221,
CYP2W1, ZC3H11B, KIF12, SGK2, KANK1, GP1BB, ALDH8A1, DYTN, TMEM150B, TMEM187, PSORS1C2, RNASE1, TOPAZ1, ACSM1, KRTAP13-4, TRIM29, ANXA2R, IHH, VIL1, SEMA6D, LSM3, TAF1, CCDC77, CD37, PWWP3B,
RHOG, ANKIB1, LRRC17, RAB35, PSMC1, EEPD1, CACNB4, MSL2, AQP5, GABBR2, CHGB, MEX3B, ZNF600, NBEAL2, PTGES2, SINHCAF, METTL2A, LRRC7, ANKRD23, TBC1D10B, CD302, PICK1, SEPTIN7, KBTBD7, SHISA9,
LIMA1, SACS, MRPL47

Decreased expression (111):
- KLHL27 (kelch like family member 27)
- ZFYVE19 (zinc finger FYVE-type containing 19)
- NAALAD2 (N-acetylated alpha-linked acidic dipeptidase 2)
- FABP6 (fatty acid binding protein 6)
- LEFTY2 (left-right determination factor 2)
- B4GALT7 (beta-1,4-galactosyltransferase 7)
- ARRDC3 (arrestin domain containing 3)
- CCDC88B (coiled-coil and HOOK domain protein 88B)
- MRPL39 (mitochondrial ribosomal protein L39)
- CCDC157 (coiled-coil domain containing 157)
- ERMARD (ER membrane associated RNA degradation)
- ZNF214 (zinc finger protein 214)
- SLC5A5 (solute carrier family 5 member 5)
- ASPSCR1 (ASPSCR1 tether for SLC2A4, UBX domain containing)
- CD81 (CD81 molecule)
- KCNH6 (potassium voltage-gated channel subfamily H member 6)
- PADI2 (peptidyl arginine deiminase 2)
- NR4A2 (nuclear receptor subfamily 4 group A member 2)
- SDC1 (syndecan 1)
- JAM3 (junctional adhesion molecule 3)
- PMF1 (polyamine modulated factor 1)
- PLEKHB1 (pleckstrin homology domain containing B1)
- MLLT3 (MLLT3 super elongation complex subunit)
- IRF7 (interferon regulatory factor 7)
- PRSS12 (serine protease 12)
- BHLHE41 (basic helix-loop-helix family member e41)
- SPRYD7 (SPRY domain containing 7)
- NFIC (nuclear factor I C)
- TOP6BL (TOP6B like initiator of meiotic double strand breaks)
- GABBR1 (gamma-aminobutyric acid type B receptor subunit 1)
- CCKBR (cholecystokinin B receptor)
- ANKMY2 (ankyrin repeat and MYND domain containing 2)
- TBP (TATA-box binding protein)
- CACNA1B (calcium voltage-gated channel subunit alpha1 B)
- THADA (THADA armadillo repeat containing)
- CCDC60 (coiled-coil domain containing 60)
- LYG1 (lysozyme g1)
- FGF22 (fibroblast growth factor 22)
- DAXX (death domain associated protein)
- CCDC183 (coiled-coil domain containing 183)
- ALDH1L1 (aldehyde dehydrogenase 1 family member L1)
- SRRM4 (serine/arginine repetitive matrix 4)
- MAP3K13 (mitogen-activated protein kinase kinase kinase 13)
- ADAT1 (adenosine deaminase tRNA specific 1)
- KREMEN2 (kringle containing transmembrane protein 2)
- PRR3 (proline rich 3)
- ARHGDIB (Rho GDP dissociation inhibitor beta)
- P2RY8 (P2Y receptor family member 8)
- COL19A1 (collagen type XIX alpha 1 chain)
- UPK3A (uroplakin 3A)
- ABLIM3 (actin binding LIM protein family member 3)
- IL5RA (interleukin 5 receptor subunit alpha)
- EFCAB8 (EF-hand calcium binding domain 8)
- AADACL3 (arylacetamide deacetylase like 3)
- H4C1 (H4 clustered histone 1)
- DPF3 (double PHD fingers 3)
- COL17A1 (collagen type XVII alpha 1 chain)
- PROX1 (prospero homeobox 1)
- TMEM190 (transmembrane protein 190)
- PGLYRP1 (peptidoglycan recognition protein 1)
- STRIT1 (small transmembrane regulator of ion transport 1)
- ADGRG1 (adhesion G protein-coupled receptor G1)
- PAQR9 (progestin and adipoQ receptor family member 9)
- LDHAL6A (lactate dehydrogenase A like 6A)
- COL6A6 (collagen type VI alpha 6 chain)
- SLC25A34 (solute carrier family 25 member 34)
- MR1 (major histocompatibility complex, class I-related)
- TSHR (thyroid stimulating hormone receptor)
- LRRIQ4 (leucine rich repeats and IQ motif containing 4)
- B3GNT3 (UDP-GlcNAc:betaGal beta-1,3-N-acetylglucosaminyltransferase 3)
- CPB2 (carboxypeptidase B2)
- IL2RB (interleukin 2 receptor subunit beta)
- ADIRF (adipogenesis regulatory factor)
- MED31 (mediator complex subunit 31)
- FRMPD2 (FERM and PDZ domain containing 2)
- C12orf42 (chromosome 12 open reading frame 42)
- FLNC (filamin C)
- IL17D (interleukin 17D)
- ACRBP (acrosin binding protein)
- CAMK1G (calcium/calmodulin dependent protein kinase IG)
- RARB (retinoic acid receptor beta)
- ICE1 (interactor of little elongation complex ELL subunit 1)
- VPS72 (vacuolar protein sorting 72 homolog)
- GTF2H2 (general transcription factor IIH subunit 2)
- TCF4 (transcription factor 4)
- TMEM92 (transmembrane protein 92)
- ELFN1 (extracellular leucine rich repeat and fibronectin type III domain containing 1)
- C20orf96 (chromosome 20 open reading frame 96)
- ZC4H2 (zinc finger C4H2-type containing)
- KIAA0232 (KIAA0232)
- RBPJ (recombination signal binding protein for immunoglobulin kappa J region)
- FUNDC1 (FUN14 domain containing 1)
- USP25 (ubiquitin specific peptidase 25)
- KIF25 (kinesin family member 25)
- AASDH (aminoadipate-semialdehyde dehydrogenase)
- PALD1 (phosphatase domain containing paladin 1)
- XRN1 (5'-3' exoribonuclease 1)
- ESPL1 (extra spindle pole bodies like 1, separase)
- GPANK1 (G-patch domain and ankyrin repeats 1)
- DDR1 (discoidin domain receptor tyrosine kinase 1)
- DPF1 (double PHD fingers 1)
- EEF2 (eukaryotic translation elongation factor 2)
- KCND1 (potassium voltage-gated channel subfamily D member 1)
- PIN1 (peptidylprolyl cis/trans isomerase, NIMA-interacting 1)
- TRIM34 (tripartite motif containing 34)
- CHD1 (chromodomain helicase DNA binding protein 1)
- TESC (tescalcin)
- SHPK (sedoheptulokinase)
- TXNDC15 (thioredoxin domain containing 15)
- ZNF114 (zinc finger protein 114)
- TMEM132A (transmembrane protein 132A)
